# BRD-K37687095_AZD-8330_BT20_3_h_1.11_um

Organism: Homo sapiens
Source: Harmonizome dataset LINCS L1000 CMAP Signatures of Differentially Expressed Genes for Small Molecules
Set type: small molecule perturbation
Association: gene-small molecule associations by differential expression of gene following small molecule perturbation
Measurement: gene expression by L1000 assay

Increased expression (12):
- 1060P11.3
- ACTA2 (actin alpha 2, smooth muscle)
- IGL (immunoglobulin lambda locus)
- LAMP5 (lysosome associated membrane protein 5)
- MKNK2 (MAPK interacting serine/threonine kinase 2)
- NEFH (neurofilament heavy chain)
- NEFL (neurofilament light chain)
- PLAC8 (placenta associated 8)
- PTCH1 (patched 1)
- TFF3 (trefoil factor 3)
- TMT1A (thiol methyltransferase 1A)
- TSPAN8 (tetraspanin 8)

Decreased expression (15):
NQO1, CD9, TSC22D1, H4C3, EMP1, SMAD1, EFNB2, AREG, CD52, MAFF, CRABP2, CCND1, MYC, IER3, FOSL1
